Organism: Homo sapiens
Source: Enrichr library HDSigDB Human 2021
Set type: gene signatures collected for Huntington's disease research
Resource: https://www.hdinhd.org/

Genes (160):
AARS2, ABHD14B, ACADM, ACADVL, ACOT1, ACOT2, ACP2, ADAM10, ADPRH, AHI1, AKAP12, AKAP8, ALDH3A2, AMT, ANP32B, APLP1, APMAP, ARMCX5-GPRASP2, ASL, B2M, CADM3, CBX5, CD82, CEP97, CES1,
CES1P1, CHAMP1, CHKB, CIRBP, CKAP5, CMPK2, CPOX, CTSB, DCAKD, DIS3, DUS3L, ELAVL2, ELP4, EMB, ENPP6, ERLEC1, FAHD1, FAM120C, FAM169A, FBXO22, FECH, FHL1, FLNB, GAA, GABRB1,
GALE, GCN1, GLO1, GNG11, GNG2, GNG4, GOLPH3, GPRASP1, GPRASP2, GPRIN1, GRK2, GSTO1, GSTT1, HACD2, HADHB, HAP1, HARS2, HS1BP3, HSD17B11, HSDL2, HSPA13, HTRA2, IRGM, ITGA3, L1CAM,
LCP1, LMBRD2, LMNB1, LMNB2, LUC7L2, M6PR, MACROD1, MAST1, MCAT, ME1, MRI1, MRPS22, MTSS2, NBAS, NDC1, NISCH, NOVA1, NUP160, P2RX7, PAFAH1B3, PBRM1, PCSK1N, PFAS, PGM2, PLPPR2,
PMM1, PMM2, PREPL, PRKAR1A, PRKRA, PSMD12, PSMD6, PSME1, PSME2, PSPC1, PTBP1, PTGDS, RDX, RICTOR, RLBP1, RNPEP, RPA2, RPL23A, RPL36, S100A16, S100A6, SCARB2, SEC61A1, SELENOO, SERPINB9,
SH3BGRL, SHMT2, SLC25A18, SMARCA4, SMC3, SMPD4, SND1, SNX12, SNX17, SPRYD7, STAT1, STX12, STX7, TAPT1, TBC1D24, THOC2, THTPA, TIMM29, TJP2, TM9SF4, TMEM9B, TMX1, TPM4, TRIM28, TRIP12,
TSN, TSNAX, UBA2, UBLCP1, UBR3, USP39, VPS26C, ZC3HC1, ZMPSTE24, ZMYM3

Set: Up-regulated Proteins In The Striatum Of R6/2 Vs WT PXD008099
